Organism: Homo sapiens
Source: DSigDB
Evidence: expression signature from Connectivity Map microarrays

Down in PC3 cells (4):
RCC1, PPP3R1, CTSZ, HIRA

Up in PC3 cells (1):
APP

Compound: cefsulodin
